LMX1B_KO_GDS3320_57_mouse_embryonic (e11.5) proximal hindlimb bud tissues
Mus musculus (genes given as human orthologs), Harmonizome dataset GEO Signatures of Differentially Expressed Genes for Gene Perturbations

Study: GDS3320
Link: http://www.ncbi.nlm.nih.gov/geo/query/acc.cgi?acc=GDS3320
Set type: gene perturbation
Association: gene-gene associations by differential expression of gene A following perturbation of gene B
Measurement: gene expression by microarray

Increased expression (195):
UCHL1, CCL28, VMP1, KCNH7, GPRC5B, RXFP2, DLX5, MACROH2A2, KRT15, RNF187, CELA1, REPIN1, SPRED3, RSPO1, LOC101929327, WDFY1, ST7L, TBC1D12, GALC, C1GALT1, VGLL2, C1QTNF3, KCNE5, CYP11B1, MAN2B2,
PIK3AP1, PAX9, BCAT2, GREB1L, CANT1, CCDC59, STAMBPL1, ZIC1, PAMR1, MYEF2, CDC20B, TGM4, ALDH1L2, ALDH5A1, FLJ22184, CYB5D1, PSMC3, RPS17, RNF216, FMOD, LGALS8, POLR3H, RACK1, SLC25A15, TUFM,
MEFV, BNC1, PACC1, H2BC10, THSD4, SCUBE1, SERTAD4, PNKD, RMND1, TSPYL2, RFX1, SLAMF9, PARN, FAABTP, NAPG, MED23, HOXD13, KBTBD4, PPP6R3, TAF6, CHMP3, OPTC, CNST, GABRA4, ZMYM3,
SLC15A2, CCR6, KCTD12, SH3BP1, PSMD7, TIMCC, CTSE, TPH2, NKD1, SPAG6, ATP6V1G1, FST, SLC5A3, CHODL, FAM107A, TFAP2A, MLXIPL, NHLH2, MAP3K20, EOMES, ABLIM1, SCFD2, SCIN, STAG3, NEFL,
CAP1, SOSTDC1, TUBGCP5, CRYBG3, CTSK, CIB3, TSHZ1, CBY1, ALX4, RBP4, MCTP2, ZSCAN18, PPIB, TRIM54, KCNK2, AP1S3, IL9, NPL, HINFP, RIN2, SYNE4, MSC, GPC3, GDF10, MAGED1,
SLC5A7, DYNC1H1, PHB1, TBC1D25, DCTN6, HS3ST3A1, FGF9, PHLPP2, MRPL58, ANGPTL1, SHMT1, MEOX1, ATP5PD, HSD17B10, TLCD4, SFT2D1, GSDMD, ESR2, RPL17, GDF15, SPOCK1, IGFBP5, PABPC5, NUDT21, SP3,
MRPL49, COX15, SH3D19, DPP6, CLDN19, PPP1R15A, SUPT16H, MMP20, ARL8B, PFDN6, PERP, NUDT5, SDCBP, BTG4, FGD1, STBD1, POLR1A, EBF2, NIPAL1, CRYBA1, GLS2, NFE2, PRDM1, R3HDM1, PJA1,
AKAP13, RAB39B, FOXJ3, TREML1, RASL12, RPS5, DLX2, TBX22, SFRP5, FGF18, RTL3, ARHGDIA, SPATA3, PAX7, ZBTB33, CCDC12, UNKL, MLLT1, TUBB2A, SIM2

Decreased expression (287):
AASS, ABCC12, ACTL6A, ADAMTS15, ADAMTS20, ADAMTS3, ADAMTS4, ADGRL3, AFG2B, AGPAT5, AGTR2, ALCAM, ALDH1A2, ALPP, ALS2, AMACR, ANKRD37, AP3M2, APH1B, AQP1, ARPC5, ARSJ, ASAP3, ASGR1, ATF2,
ATM, ATXN10, ATXN1L, AUNIP, BCL2, BHLHE40, BMP2, BNIP3, BRD9, BRI3, BUB1, C1D, CABP7, CADPS2, CALB2, CASKIN1, CAV1, CBLN4, CCDC25, CD83, CD99L2, CDCA7L, CENPE, CENPK, CHIC1,
CHRDL1, CHST3, CIART, CITED1, CLDN14, CMKLR2, CNMD, CORIN, CPT1C, CTHRC1, CTNNBL1, CUX2, CWF19L2, DBX2, DCN, DCTN5, DCX, DDR2, DDX3Y, DIXDC1, DKC1, DLL3, DNAJB5, DUS1L, DUSP23,
DZIP1, EFCAB7, EGFLAM, EGLN3, EIF3F, EIF4G2, EMX2, ENC1, ENO2, EPHA4, EPHA7, EPS15L1, EVC2, FAM114A1, FAM181B, FIBP, FUNDC2, GAN, GAP43, GAS2L1, GDF5, GDNF, GLIS3, GNAZ, GPM6A,
GPSM3, GREM1, GRIA2, HAPLN1, HEG1, HHAT, HK2, HNRNPA0, HSPA14, HSPA4L, HTR1A, HTR2C, IARS2, IBTK, IDNK, IER3, IFT56, IGSF10, IMP4, INSYN2B, IST1, ITGA8, ITGB4, ITGB8, KCNMB4,
KDM5D, KERA, KHSRP, KIF15, KLHL14, KLHL42, KLK8, KNSTRN, LBR, LDHA, LMO1, LMX1B, LOX, LRATD1, LRCH1, LRPAP1, LRRCC1, LUM, LYAR, LZTFL1, MACC1, MAGED2, MAP4, MARCHF6, MCEE,
MIB2, MKI67, MKX, MRPL33, MYL12B, MYO7A, NALF1, NCAPG2, NDEL1, NEGR1, NEURL2, NFIL3, NIPBL, NOG, NPC1, NPR1, NRP2, NT5DC2, NTN1, NUS1, NXN, OTOR, P2RY10, P4HA1, P4HA2,
PAGR1, PALM2AKAP2, PAM16, PAPSS2, PCDH7, PCLAF, PCM1, PDCL3, PDK1, PDZRN4, PFKFB3, PGK1, PHF10, PI4K2A, PIGK, PIGR, PIK3R4, PIP4K2A, PIP4K2C, POLR1H, POU2F3, PPARGC1A, PPM1E, PPP1R3C, PRKCH,
PRKG1, PRMT6, PTPRF, PTPRO, PTPRT, PTX3, QRICH1, RARB, RBM11, RELN, RETSAT, RIF1, RIPOR3, RNF148, RNF181, RPGRIP1, RPL27A, RPLP0, RPS9, RSF1, SAMM50, SARAF, SDC2, SEC61A1, SERPINB12,
SERTAD2, SHE, SHISA4, SHOX2, SLC16A3, SLC2A1, SLC6A19, SLIT2, SLITRK1, SLITRK5, SMARCA1, SNRNP27, SNX27, SPP1, STAG2, STK25, SUB1, SYT13, TAF15, TAFA2, TBX18, TBX20, TCEA1, TCEANC2, TDP1,
TEK, TEX15, TGDS, THOC2, TM2D3, TMCC3, TMEM11, TMEM141, TMEM26, TMEM45A, TMEM52, TMEM68, TMPRSS3, TPI1, TPR, TTLL11, TTLL7, TXNIP, TYR, UFD1, ULBP1, UTP3, UTS2, VEGFA, VGLL4,
VLDLR, VPS13D, WDR4, WDR54, YARS2, ZBTB10, ZC3H4, ZFP62, ZNF25, ZNF519, ZNF592, ZNF654
